Gene set: CPC009 HT29 6H-BRD-K79222491-10.0
Species: Homo sapiens
Database: Enrichr library LINCS L1000 Chem Pert
Set type: genes differentially expressed after treatment with a drug or compound
Resource: https://clue.io/

Up-regulated or higher (50):
- TARBP1 (tRNA guanosine 2 -O-methyltransferase TARBP1)
- CARMIL1 (capping protein regulator and myosin 1 linker 1)
- CDK10 (cyclin dependent kinase 10)
- ATP6V0A1 (ATPase H+ transporting V0 subunit a1)
- ITGA2 (integrin subunit alpha 2)
- ADCK2 (aarF domain containing kinase 2)
- DNAH3 (dynein axonemal heavy chain 3)
- HTRA1 (HtrA serine peptidase 1)
- LMF2 (lipase maturation factor 2)
- CAPN9 (calpain 9)
- GPATCH8 (G-patch domain containing 8)
- PPP2R5D (protein phosphatase 2 regulatory subunit B'delta)
- DOCK9 (dedicator of cytokinesis 9)
- MBD1 (methyl-CpG binding domain protein 1)
- ATF5 (activating transcription factor 5)
- CELSR3 (cadherin EGF LAG seven-pass G-type receptor 3)
- AP3B1 (adaptor related protein complex 3 subunit beta 1)
- BABAM2 (BRISC and BRCA1 A complex member 2)
- BBIP1 (BBSome interacting protein 1)
- CPSF7 (cleavage and polyadenylation specific factor 7)
- ARID1A (AT-rich interaction domain 1A)
- UTP14A (UTP14A small subunit processome component)
- ID2 (inhibitor of DNA binding 2)
- HMBS (hydroxymethylbilane synthase)
- ELL (elongation factor for RNA polymerase II)
- KNL1 (kinetochore scaffold 1)
- ECEL1 (endothelin converting enzyme like 1)
- ATF7IP (activating transcription factor 7 interacting protein)
- LHCGR (luteinizing hormone/choriogonadotropin receptor)
- CLU (clusterin)
- AGRN (agrin)
- GYPA (glycophorin A (MNS blood group))
- IDH2 (isocitrate dehydrogenase (NADP(+)) 2)
- ARHGAP15 (Rho GTPase activating protein 15)
- DHRS12 (dehydrogenase/reductase 12)
- ASAP3 (ArfGAP with SH3 domain, ankyrin repeat and PH domain 3)
- CD44 (CD44 molecule (IN blood group))
- AURKA (aurora kinase A)
- APOA1 (apolipoprotein A1)
- CDH6 (cadherin 6)
- ALPG (alkaline phosphatase, germ cell)
- GYG2 (glycogenin 2)
- GM2A (ganglioside GM2 activator)
- ZNF148 (zinc finger protein 148)
- EIF3G (eukaryotic translation initiation factor 3 subunit G)
- CPNE6 (copine 6)
- ABHD5 (abhydrolase domain containing 5, lysophosphatidic acid acyltransferase)
- HNRNPL (heterogeneous nuclear ribonucleoprotein L)
- CTNNA1 (catenin alpha 1)
- ITGB4 (integrin subunit beta 4)

Down-regulated or lower (44):
- CHRNG (cholinergic receptor nicotinic gamma subunit)
- LIPA (lipase A, lysosomal acid type)
- ANGPTL2 (angiopoietin like 2)
- APPBP2 (amyloid beta precursor protein binding protein 2)
- ZNF586 (zinc finger protein 586)
- ASIC2 (acid sensing ion channel subunit 2)
- FAM13A (family with sequence similarity 13 member A)
- CTRL (chymotrypsin like)
- JMJD6 (jumonji domain containing 6, arginine demethylase and lysine hydroxylase)
- COPS7A (COP9 signalosome subunit 7A)
- MNAT1 (MNAT1 component of CDK activating kinase)
- ARHGAP32 (Rho GTPase activating protein 32)
- CLN5 (CLN5 lysosomal BMP synthase)
- EIF5B (eukaryotic translation initiation factor 5B)
- TMEM109 (transmembrane protein 109)
- DR1 (down-regulator of transcription 1)
- JADE2 (jade family PHD finger 2)
- ADM (adrenomedullin)
- ESR1 (estrogen receptor 1)
- AK2 (adenylate kinase 2)
- ABCG1 (ATP binding cassette subfamily G member 1)
- DUSP6 (dual specificity phosphatase 6)
- PSMD10 (proteasome 26S subunit, non-ATPase 10)
- STAT1 (signal transducer and activator of transcription 1)
- HOXD10 (homeobox D10)
- EED (embryonic ectoderm development)
- EGFR (epidermal growth factor receptor)
- SH3BP5 (SH3 domain binding protein 5)
- RPN1 (ribophorin I)
- HTATSF1 (HIV-1 Tat specific factor 1)
- APP (amyloid beta precursor protein)
- DARS1 (aspartyl-tRNA synthetase 1)
- GZMA (granzyme A)
- KLF9 (KLF transcription factor 9)
- ATP2B3 (ATPase plasma membrane Ca2+ transporting 3)
- AMDHD2 (amidohydrolase domain containing 2)
- CTSD (cathepsin D)
- CASP3 (caspase 3)
- CDHR1 (cadherin related family member 1)
- FFAR2 (free fatty acid receptor 2)
- TAOK2 (TAO kinase 2)
- PPIL2 (peptidylprolyl isomerase like 2)
- ASAH1 (N-acylsphingosine amidohydrolase 1)
- KCNK5 (potassium two pore domain channel subfamily K member 5)
